Organism: Homo sapiens
Source: KnockTF
Method: differential expression after knockdown or knockout of a transcription factor or cofactor; direction is not given

Most changed genes, in the source's order (500):
PSD3, ZNF462, PGAM2, ITIH3, HKDC1, ATP6V0A4, MBP, CELF4, SGMS2, TNS3, KCTD1, CDH8, ADAMTSL3, CNTN4, PEX5L, LPP, SDK1, ANKRD18A, MGAM, BOLL, PROM2, ZNF793, ADCYAP1R1, ZNF423, FLJ21408,
EPHA10, CLIC5, ALOX15, ATP10D, SCN7A, REPS2, NRXN1, ZDHHC1, CYP17A1, ATRNL1, LRP1B, CHRFAM7A, TBC1D28, CACNA1C, ABLIM3, CPVL, GNAI1, CDK15, GRHL3, ITIH4, SYCE1L, GDPD4, DNAH10, AS3MT, RPGRIP1,
PCNX2, LPAR6, PCARE, CCL14, PLD5, CNTN2, LSAMP, SACK1E, ANKRD53, PMEPA1, DIO1, BEST3, NOVA1, P4HA3, GNGT1, FMOD, TRPM8, KLK4, POPDC2, ANKFN1, MUC5B, CUX2, GUCY2D, PATJ, SEMA6D,
OPCML, PTPRZ1, IFI44L, HTR7P1, PNLIPRP1, GREB1L, KCNQ1, ABCC8, VCAN, PRDM16, FBLN7, FAM151B, SELENOV, HLA-DOA, ADCY10, CPLX2, SVOPL, MDFI, MPO, RNF112, EFCAB5, VASH2, CPNE6, BCL11A, NPY1R,
SLIT1, DLL1, TSHZ3, LRRC4, SERPINA5, ATP1A2, CCN5, LGI1, IRF4, KCNJ5-AS1, LOC574538, ANKRD44, CXCL12, BEAN1, GP2, FAM111B, LEMD1, DGKG, GRHL2, EFS, CXADR, PTPRM, CATSPERE, COL25A1, GBP4,
FPGT-TNNI3K, TMEM63C, LRFN3, KCNH6, CNTNAP2, INMT, DMRTC2, FCRL1, PLPP1, VEGFD, CCNP, DTX4, NR5A2, TNS4, SHANK2, CTSO, ACOT2, ANKAR, TULP2, ERMN, GLRA3, C1QTNF4, MPPED2, JAG1, CHST8,
ME3, IGDCC3, CHRNG, YAP1, PITX3, RAB37, CDH3, CLXN, RNF183, LAIR1, TMEM266, COL20A1, SYT6, SPTBN5, UNC80, MYO10, PTPN14, ROBO4, ELFN2, TDRD6, CHST6, STK31, AJAP1, TRIM15, FER1L6,
ANKRD36BP2, PRSS22, RNF113B, CDHR2, DRD2, DPP6, ELN, GATA3, LRATD1, SLCO6A1, BIN2, TTYH1, NPR3, CPA4, EDIL3, OLIG2, CTNNA2, OPN1SW, ADRB1, MYCBPAP, ANKRD35, NYX, MYOT, SDR9C7, NKX2-5,
TNNT3, NTN5, VEPH1, CFTR, ETV7, STEAP4, SYT4, PDGFRA, SYT14, KCNN3, GUCY1A2, PADI4, JCAD, TUB, SEMA3E, DLGAP2, B3GNT6, SNORA71B, STYK1, ALDH8A1, ACTL9, ST8SIA5, NAGS, CHRM2, PI16,
FBXO15, CCL2, SNORA22, NEFM, ABCC3, HSPA12A, MYADML2, DUSP26, PKHD1L1, DNAI7, SNORA17B, SLC4A9, CD86, KLF12, ARMC3, RBM44, SH2D4B, TMEM121, CYB5A, PDE1A, SPDEF, ZNF610, ANKS1B, RPPH1, KLK10,
CORIN, DOCK5, CHIT1, EVPL, CLDN6, CD36, CDH26, CRYGN, MRGPRF, CD160, TMEM106A, EBI3, CHAD, BMP7, GRAMD1B, PTPN3, TRPM3, SLC1A2, RGS8, SLC24A4, GCNT3, SOX13, KLHL35, ADRA2A, ACTC1,
ADCY1, B4GALNT2, ZC3H12D, TRIM31, ARHGEF35, LOC286083, GLOD5, PRR18, PRAM1, SNCAIP, ASB2, AMOTL2, CNN3, ETS1, CD96, MAP1LC3A, IL7R, IL4I1, ZBTB16, GAS2, PLPP3, ZNF483, HRH1, POU5F1P3, CDC42EP5,
F10, CABLES1, SNORD22, MATN2, TNFRSF18, TMEM176B, CHRDL2, TRIM2, TGFBI, TSPAN6, FBLN1, IGSF9B, CKM, PAM, SLC25A27, AFF2, DPYSL5, HOXB13, MYO1A, IGLON5, ZIC4, LOC440600, IHH, C8orf34, CAMK2N2,
SMO, MYO1B, FAM107A, SYCE1, GPBAR1, GJA4, DMKN, SLC9A7, ADAMTS17, RAMP1, LRRC10B, IGFBP5, EVC, EML6, RUNDC3A, GPX3, CMTM1, FHL1, TBX21, MYBPC2, WFDC1, ENTREP2, PRLR, WWC1, SIPA1L2,
USP6, RHBG, ITGA11, FLG2, ADAMTS5, SHROOM4, IGFN1, FBXO40, A2ML1, ACKR5, OLFML2A, CLCN1, LCN8, RTL9, SHBG, CYP19A1, CYP26B1, ASB15, FGF18, KCNT2, SPSB1, AGBL4, GLTPD2, SCARNA16, MFNG,
ASB9, ROBO1, TMEM176A, TPD52, SNORA74A, WDFY4, DNAAF8, EYS, TWIST1, CAV3, CC2D2B, PLA2G4C, KIRREL3, ATP1A3, PRUNE2, EFNB3, ACE2, CDC20B, ACP7, PAX5, MZB1, GNAO1, HPX, SIT1, XG,
UMODL1, MSC, RAPGEF5, ABCC11, NKD1, CLEC5A, MFSD2A, ARL17B, FLJ30679, HDAC9, CREB3L3, IL12RB1, RIMS4, SALL4, RASSF2, PCDH17, SIX3, EPHA2, SLC16A2, ADAMTS1, UGT1A6, PCDH7, NCF1B, KCNB2, NANOS2,
TLR9, LOC283731, CSF1R, ZNF570, KLHDC7B, LRTM2, SNORA7B, FER1L4, HTRA3, SORCS2, GCK, SHISAL2A, PTGR1, EIF4EBP3, ARHGAP44, GNMT, ADRB3, H2BC3, ST14, DNAH9, DKK3, NTN4, IMPG1, EPHB2, CATSPERB,
STEAP2, DGKI, FAM131B, NLRP7, DISP3, CRYBB1, GPR132, BATF, DBH, CLEC7A, WNT7B, SIGLEC15, PHYHD1, GALNT9, CRB1, PLN, RAG2, CHAC1, PHF21B, CABP7, HCK, CLCNKA, PYY2, H4C11, NGEF,
DACT2, SYDE1, CARNS1, ZNF827, CRB3, ZBTB43, APCDD1L, LHB, RGS20, DDIT4, ARC, SLC12A1, PAG1, LRP2, CADPS2, FCN1, IL11, VWF, EYA4, GDAP1L1, AMOT, PXDN, CHL1, FXYD2, PAQR5

Perturbed factor: SNW1 (DataSet_02_49)
